# Autism-Like Social Deficits Shank3-Deficient GSE109328 1

Organism: Mus musculus
Source: Enrichr library RNAseq Automatic GEO Signatures Mouse
Set type: genes differentially expressed between conditions of a GEO RNA-seq study

Up-regulated or higher (248):
1110004F10Rik, CT868723.1, Elp6, Tmsb10b, Ppm1k, Dnaaf11, Fam180a, Id2, Syt5, Amdhd2, Spats2l, Tmem267, Gm13302, Calb2, Nr4a1, Sec14l3, Cacnb2, Nsmce1, Atp6-ps, Ddx3y, Gm10600, Pfn4, Mrc2, Ndn, Ikbkg,
Zfp941, Gng4, Lrrn4, Tceal8, Saxo2, Wdr6, Glp2r, Serpinb9, Tmsb15b1, Wnt6, Tcap, Mgp, Tmco5a, Cdh2, Rpl27, Aldh1b1, Bmp3, Cfap45, Ciart, Gm16867, Tmem254, Ogn, Plcxd1, Opn3, D830030K20Rik,
Gm5815, Dusp1, Spp1, Gm17538, Cirbp, Dact2, Gm3411, Gm10705, Gm6750, Fbxo5, Man1a, Flrt2, Odad2, Lox, Junb, Scaper, Cadm1, Ldaf1, Plac9, Fos, Gm14434, Gm28661, Hmgb3, Mrps14, Cfh,
Grin3a, Ppm1m, Bex4, Uri1, Vegfd, Efnb2, Rsph4a, 3110070M22Rik, Casp7, Srd5a1, Cntn1, Zfp708, Gm7008, Sik1, Kcnip4, Dbp, Prg4, Ide, Zfp28, Acr, Gm13301, Vwc2l, Gm3883, Spock3, Gm17081,
Cdk5rap3, Ca13, Zcchc12, Entpd4, Cgref1, Phf13, Cbln1, S100a6, Zfp853, C3ar1, Sema3b, Nucleolin, Grid2, Entpd4b, Gm2163, Atp4a, Isoc1, Hpgd, Erlec1, Ptgfr, Thsd4, Ccbe1, Mettl27, Dpysl3, Fxyd6,
Gm9531, Crhbp, Pcdha11, Slc47a1, Armcx4, Pgrmc1, Pcdh17, Cntnap4, Hs6st2, Treml2, Gypc, Adrm1b, Gm5859, Rps27a-ps3, Clec3b, Npy1r, Marcksl1, Ofd1, Mthfsl, Pcdhga7, Bex2, Dgkg, Islr, Pcdhga11, Trhr,
Gm3755, Nts, Cntnap3, St14, Spdl1, Ramp3, Crabp2, Nucks1, Col3a1, Lgals1, C77370, Tipin, Grp, Bche, Idh1, Gm4735, Impact, Fam114a1, Tenm2, Aebp1, Tfrc, Bclaf1, Mylk3, Htr2c, Bex1,
Gm14419, Gm14569, Qpct, Minar2, Ankfn1, Gh, Pcdh10, Tmem169, Omg, Cntn6, Rpp38, Osr1, Fibin, Lars2, Tmem256, Wls, Gm10108, Tshz2, Grb10, Uqcc5, H2-Eb1, Nbdy, Tceal9, Ctxn3, Fan1,
Armc10, Bnc2, MARC2, Fstl5, Slc6a15, Usp43, Ddr2, Cdh1, Nrep, Trh, GM20499, Slc35f1, Dpysl5, Zfp459, Egr2, Lipo2, Thbs2, Lrrc4c, Ccn3, Sgcd, Slc39a6, Gm10297, Slc17a6, Cstf2t, Hif1a,
Cracd, Zfp992, Slc26a7, Epm2a, Perp, Tacc3, Lcorl, Serpine1, Atraid, Xlr3b, Alg14, Birc3, Slc26a2, Rsph9, Tmx4, Nrk, Smyd3, Apoo, Pde4b, Rpl17, Gm15501, Adamtsl3, Arl4a

Down-regulated or lower (250):
Banp, Sdf2l1, Gm13835, Fcho1, Podxl, Pde4a, Wdfy1, Pim1, Adamtsl5, Epop, Ccdc88c, Myh9, Abca7, Pappa2, Sgsm1, Foxq1, Plxnd1, Gm11841, Sgms1, Sirt4, Slc26a10, Eml5, Onecut2, Flt1, Or51e1,
Kcnip2, Rtn4rl2, Blnk, Notch4, Atad3a, Pon2, Igsf9b, Klhl32, Elfn2, RP23-220F20.2, Fam53b, Fmnl1, Ighm, Jade2, Luzp1, Slc25a42, Nat8f7, C2cd5, Col4a2, Rgs5, Nol4l, Igfbp7, Gm9821, Dok3, Mcf2l,
Col4a1, Flt4, Cyyr1, Bcl11b, Gm6206, Rasd2, Adcy4, Adgrl4, Zfp1009, Pip5kl1, Gm14017, Prkab2, Lrp8, Nos3, Umad1, Prss23, Samd4b, Itga7, Dusp15, Npc1l1, Ermard, Inhba, Scrt2, Kcnc3, Tubgcp6,
Acvrl1, Zfp276, Baiap2, Clcn2, Lrrc26, Kank3, Gm14308, Atxn2, Trhr2, Zfp366, Irf7, Bcor, Gm28557, Cabp1, Trpm2, Ncor2, Myo19, Wipf3, Gm13981, Mterf1b, Alms1-ps2, Tmem181a, Layn, Robo3, Trim9,
Ampd2, Arhgef2, Flt3, Scn4b, Osbpl3, Bmal1, Syvn1, Pecam1, Dnajb5, Pdgfb, Pisd-ps2, Unc5a, St6galnac2, GM42742, Rnf112, Coro6, Eng, Mical2, Plekha2, Heatr1, Gm4294, Pxdn, Fxr1, Gm42420, Sipa1,
Hr, Apln, Dpf1, Sgpp2, Bfsp2, GM9747, Kctd6, Gm21985, Ccdc171, Per2, Hipk4, D630045J12Rik, Gm34583, Gm11223, Epb41, Ints10, Cntnap1, Gse1, Ciz1, Cdh22, GM11518, Rap1gap2, Mapk11, Fam193b, Ing4,
Lingo3, Cnot3, Adgrf5, Tesc, Zgpat, Trp53bp1, Tbc1d2, Numb, Aldh1a1, Usp19, Tet3, Kmt2a, Tac1, Dynlt1b, Gabra2, Adam19, Acer2, Arhgap39, Phospho1, Nefh, Arl15, Plekhg4, Pisd-ps1, Myo1e, Kcnt1,
Tmem181b-ps, Hps4, Utp25, Serinc2, Gm28635, Tmt1a, Ly6c1, Vwa1, Zmynd8, Rabl2, Tnfrsf25, Vipr1, Dynlt1a, Tmem210, Dnah9, Cd300ld4, Ripor1, Disp3, Kcnq2, Chfr, St6galnac4, Nav2, Zfpm1, Pfkfb3, Mroh1,
Rai1, Sfswap, Czib, Dusp4, Nostrin, Adgrl2, Lrrfip1, Fmn1, Herpud1, Gata2, Cbfa2t3, Dpf2, Stard8, Ica1, Scrt1, Sbk1, Rbm28, Jdp2, Gm10052, Rxfp2, Gm20422, Fgd5, Esam, Gfod1, Klhl29,
Gm2026, Nvl, Inf2, Hivep3, Abcc4, Efna1, Ttbk1, Mast4, Gm15459, Dennd6b, Gm6882, Hnrnph1, Ndor1, Gga3, Foxo6, Tincr, Zc3h3, Tjap1, Gm16042, Mtmr12, Cxcl15, Tanc1, Cdh24, Ccdc134, Chrd

Study: GSE109328
